DOT1L INHIBITION HUMAN GSE29828 CREEDSID GENE 1239 UP
Homo sapiens, ChEA3 benchmark signatures

Content: genes that go up after a single transcription factor is knocked out, knocked down or overexpressed (GEO study)

Genes (234):
ACADVL, ACTB, ACTG1, ADA2, ADAR, AIF1, ALOX12, ALOX5AP, AMY1A, AP2S1, ARHGAP45, ARHGEF18, ARL6IP1, ARPC1B, ATP13A1, ATP5F1E, ATP6V0D1, AUP1, B4GALT5, BASP1, BPI, BST2, BTG1, CA2, CCNA1,
CCR2, CD300LF, CD63, CDIPT, CDK5RAP3, CEBPD, CES1, CHI3L1, CHP1, CLEC11A, CORO1A, COTL1, CPNE2, CRYBG1, CST3, CSTA, CTSA, CUTA, CXCR4, CYP1B1, DCAF6, DDX39A, DDX39B, DENND4B, DGKZ,
EEF1A1, EEF1A1P9, EEF1D, EEF1G, EEF2, EIF3G, EIF3K, EIF3L, ELANE, ERP29, FAM107B, FAU, FCGRT, FGR, FLNA, FTL, FXYD5, GABARAP, GMFG, GRN, HCLS1, HDGF, HERC2P9, HEXB, HLA-A,
HLA-B, HLA-C, HLA-E, HMGN2, HNRNPA1P10, ICAM3, IL17RA, IRS2, ITGAL, JARID2, LAMP1, LAMTOR4, LAPTM5, LASP1, LINC00537, LINC00926, LRRC37A2, LST1, LTA4H, LYL1, LYZ, MAN2B1, MCEMP1, MICAL1, MKNK2,
MLKL, MNDA, MPO, MS4A3, MSRB1, MT-ATP6, MT-CO1, MT-CO2, MT-ND2, MT-ND3, MT-ND4, MT1E, MT1F, MT1G, MT1H, MT1HL1, MT1X, MT2A, MTCH1, MXI1, MYCBP2, MYL6, MYO1F, MYO1G, NBPF14,
NCKAP1L, NCOA4, NDUFA3, NDUFB9, NLRC5, NOP53, NOTCH2NLA, NPIPB5, P2RY8, PABPC3, PECAM1, PFDN5, PILRB, PKD1P1, PKM, PLAC8, PMS2P9, PRAM1, PRDX5, PRG2, PRR11, PRR13, PSAP, PTPN6, PTPRO,
PTTG1IP, QARS, RAB13, RAB24, RABAC1, RASSF4, RFLNB, RHOG, RNASEK, RNF135, RNF24, RPL12, RPL13, RPL13A, RPL22, RPL23A, RPL27, RPL28, RPL3, RPL32, RPL34, RPL36, RPL37, RPL37A, RPL39,
RPL41, RPL8, RPL9, RPLP1, RPN2, RPS13, RPS14P3, RPS17, RPS19, RPS2, RPS21, RPS24, RPS28, RPS4X, RPS9, S100A4, S100A8, SAMHD1, SAT1, SERPINB1, SH3BGRL3, SLC22A4, SLC44A1, SLPI, SMARCD2,
SND1, SNORD104, SORL1, SPNS3, SRRM2, STUB1, SUZ12P1, SYNE3, SYTL1, TACC3, TALDO1, TCIRG1, TIMP1, TMA7, TMEM170B, TMEM205, TMEM258, TMSB10, TMT1B, TNFSF13B, TOP1MT, TPT1, TSPOAP1, TUBA1A, TUBA4A,
TYK2, TYROBP, UBA1, UQCRC1, VAT1, VPS51, WASH2P, WASH3P, ZNF266
